Phenytoin (sodium)_SNU-423
Homo sapiens, Harmonizome dataset Tahoe Therapeutics Tahoe 100M Perturbation Atlas

Phenytoin (sodium) perturbation in SNU-423 cell line (Tahoe Therapeutics)

Set type: drug perturbation
Association: gene-drug perturbation associations by differential expression of gene following drug perturbation
Measurement: gene expression by RNA-seq

Increased expression (100):
- MYH9 (myosin heavy chain 9)
- FN1 (fibronectin 1)
- TRIO (trio Rho guanine nucleotide exchange factor)
- IGFN1 (immunoglobulin like and fibronectin type III domain containing 1)
- NDRG1 (N-myc downstream regulated 1)
- EEF2 (eukaryotic translation elongation factor 2)
- ZMIZ1 (zinc finger MIZ-type containing 1)
- NAV2 (neuron navigator 2)
- FLNA (filamin A)
- SOD2 (superoxide dismutase 2)
- KCNMA1 (potassium calcium-activated channel subfamily M alpha 1)
- COL6A3 (collagen type VI alpha 3 chain)
- HSP90AB1 (heat shock protein 90 alpha family class B member 1)
- VEGFA (vascular endothelial growth factor A)
- MYOF (myoferlin)
- MSN (moesin)
- GBE1 (1,4-alpha-glucan branching enzyme 1)
- HLA-C (major histocompatibility complex, class I, C)
- LOC112694756 (uncharaterized LOC112694756)
- EEF1A1 (eukaryotic translation elongation factor 1 alpha 1)
- PDE10A (phosphodiesterase 10A)
- ITGB1 (integrin subunit beta 1)
- PCBP2 (poly(rC) binding protein 2)
- FNDC3B (fibronectin type III domain containing 3B)
- ARRDC3 (arrestin domain containing 3)
- USP9X (ubiquitin specific peptidase 9 X-linked)
- RPS4X (ribosomal protein S4 X-linked)
- CEP250 (centrosomal protein 250)
- SPTBN1 (spectrin beta, non-erythrocytic 1)
- MX1 (MX dynamin like GTPase 1)
- PRELID2 (PRELI domain containing 2)
- HNRNPA1 (heterogeneous nuclear ribonucleoprotein A1)
- TNIP1 (TNFAIP3 interacting protein 1)
- HUWE1 (HECT, UBA and WWE domain containing E3 ubiquitin protein ligase 1)
- OPTN (optineurin)
- FTH1 (ferritin heavy chain 1)
- DST (dystonin)
- SEPTIN9 (septin 9)
- PABPC1 (poly(A) binding protein cytoplasmic 1)
- CADM1 (cell adhesion molecule 1)
- LRRFIP1 (LRR binding FLII interacting protein 1)
- HSPA8 (heat shock protein family A (Hsp70) member 8)
- NAMPT (nicotinamide phosphoribosyltransferase)
- ZNF292 (zinc finger protein 292)
- FHIP1A (FHF complex subunit HOOK interacting protein 1A)
- FRMPD4 (FERM and PDZ domain containing 4)
- FMNL2 (formin like 2)
- SHB (SH2 domain containing adaptor protein B)
- CALR (calreticulin)
- NEK6 (NIMA related kinase 6)
- SPARC (secreted protein acidic and cysteine rich)
- ESYT2 (extended synaptotagmin 2)
- HIVEP2 (HIVEP zinc finger 2)
- HELZ (helicase with zinc finger)
- MXI1 (MAX interactor 1, dimerization protein)
- EIF4H (eukaryotic translation initiation factor 4H)
- KIRREL3 (kirre like nephrin family adhesion molecule 3)
- ANXA2 (annexin A2)
- SDK1 (sidekick cell adhesion molecule 1)
- GOLGA4 (golgin A4)
- PFKP (phosphofructokinase, platelet)
- PLEC (plectin)
- FLNB (filamin B)
- LOXL2 (lysyl oxidase like 2)
- SFTPA2 (surfactant protein A2)
- SRRM2 (serine/arginine repetitive matrix 2)
- RPL3 (ribosomal protein L3)
- AFF4 (ALF transcription elongation factor 4)
- ATP13A3 (ATPase 13A3)
- APLP2 (amyloid beta precursor like protein 2)
- PPP1R15A (protein phosphatase 1 regulatory subunit 15A)
- B2M (beta-2-microglobulin)
- BNIP3 (BCL2 interacting protein 3)
- WDFY1 (WD repeat and FYVE domain containing 1)
- UBA6 (ubiquitin like modifier activating enzyme 6)
- BACE2 (beta-secretase 2)
- EIF2S3 (eukaryotic translation initiation factor 2 subunit gamma)
- TAPBP (TAP binding protein)
- TPM3 (tropomyosin 3)
- NONO (non-POU domain containing octamer binding)
- PTPRJ (protein tyrosine phosphatase receptor type J)
- DYNC1H1 (dynein cytoplasmic 1 heavy chain 1)
- RNF213 (ring finger protein 213)
- RBMS3 (RNA binding motif single stranded interacting protein 3)
- FBXO32 (F-box protein 32)
- ADM (adrenomedullin)
- FOXO3 (forkhead box O3)
- MCL1 (MCL1 apoptosis regulator, BCL2 family member)
- RPS12 (ribosomal protein S12)
- ZFAND3 (zinc finger AN1-type containing 3)
- RPS3 (ribosomal protein S3)
- KDM2A (lysine demethylase 2A)
- KDM6A (lysine demethylase 6A)
- ANXA5 (annexin A5)
- AFAP1 (actin filament associated protein 1)
- SNX9 (sorting nexin 9)
- PGM3 (phosphoglucomutase 3)
- TSC22D2 (TSC22 domain family member 2)
- GRIN2A (glutamate ionotropic receptor NMDA type subunit 2A)
- FAM219A (family with sequence similarity 219 member A)

Decreased expression (100):
- GAPDH (glyceraldehyde-3-phosphate dehydrogenase)
- BICC1 (BicC family RNA binding protein 1)
- GLIS3 (GLIS family zinc finger 3)
- VIM (vimentin)
- VCL (vinculin)
- MARCKS (myristoylated alanine rich protein kinase C substrate)
- AKAP12 (A-kinase anchoring protein 12)
- HMGA2 (high mobility group AT-hook 2)
- ZSWIM6 (zinc finger SWIM-type containing 6)
- KYNU (kynureninase)
- NABP1 (nucleic acid binding protein 1)
- FTL (ferritin light chain)
- PALLD (palladin, cytoskeletal associated protein)
- EXT1 (exostosin glycosyltransferase 1)
- IER3 (immediate early response 3)
- PHLDB2 (pleckstrin homology like domain family B member 2)
- ARL6IP1 (ARL6 interacting reticulophagy regulator 1)
- PAPPA (pappalysin 1)
- EGR1 (early growth response 1)
- TMSB10 (thymosin beta 10)
- EHBP1 (EH domain binding protein 1)
- PNRC1 (proline rich nuclear receptor coactivator 1)
- TFPI (tissue factor pathway inhibitor)
- MKI67 (marker of proliferation Ki-67)
- SLC38A2 (solute carrier family 38 member 2)
- IFI16 (interferon gamma inducible protein 16)
- DCBLD1 (discoidin, CUB and LCCL domain containing 1)
- PALM2AKAP2 (PALM2 and AKAP2 fusion)
- RIGI (RNA sensor RIG-I)
- RAI14 (retinoic acid induced 14)
- ITGA2 (integrin subunit alpha 2)
- HSP90B1 (heat shock protein 90 beta family member 1)
- ATP2B1 (ATPase plasma membrane Ca2+ transporting 1)
- TOP2A (DNA topoisomerase II alpha)
- PTMA (prothymosin alpha)
- BTG1 (BTG anti-proliferation factor 1)
- OSMR (oncostatin M receptor)
- ZMYND8 (zinc finger MYND-type containing 8)
- PTPRK (protein tyrosine phosphatase receptor type K)
- TPT1 (tumor protein, translationally-controlled 1)
- HIF1A (hypoxia inducible factor 1 subunit alpha)
- GOPC (golgi associated PDZ and coiled-coil motif containing)
- PPFIBP1 (PPFIB scaffold protein 1)
- USP34 (ubiquitin specific peptidase 34)
- HLA-B (major histocompatibility complex, class I, B)
- ARIH1 (ariadne RBR E3 ubiquitin protein ligase 1)
- ZBTB20 (zinc finger and BTB domain containing 20)
- VMP1 (vacuole membrane protein 1)
- ARHGAP5 (Rho GTPase activating protein 5)
- PHLDA1 (pleckstrin homology like domain family A member 1)
- SMAD2 (SMAD family member 2)
- TBC1D8 (TBC1 domain family member 8)
- RBBP6 (RB binding protein 6, ubiquitin ligase)
- TUT7 (terminal uridylyl transferase 7)
- DIAPH2 (diaphanous related formin 2)
- SLC38A1 (solute carrier family 38 member 1)
- TANC2 (tetratricopeptide repeat, ankyrin repeat and coiled-coil containing 2)
- BPTF (bromodomain PHD finger transcription factor)
- RPS6 (ribosomal protein S6)
- MAML2 (mastermind like transcriptional coactivator 2)
- ANKS1B (ankyrin repeat and sterile alpha motif domain containing 1B)
- MAP1B (microtubule associated protein 1B)
- SCD (stearoyl-CoA desaturase)
- ASPM (assembly factor for spindle microtubules)
- NTN4 (netrin 4)
- KPNB1 (karyopherin subunit beta 1)
- HDAC8 (histone deacetylase 8)
- SP100 (SP100 nuclear body protein)
- ZCCHC7 (zinc finger CCHC-type containing 7)
- N4BP2L2 (NEDD4 binding protein 2 like 2)
- CASK (calcium/calmodulin dependent serine protein kinase)
- PDLIM5 (PDZ and LIM domain 5)
- CD2AP (CD2 associated protein)
- CEP112 (centrosomal protein 112)
- NR3C1 (nuclear receptor subfamily 3 group C member 1)
- RPL36A (ribosomal protein L36a)
- PTPN12 (protein tyrosine phosphatase non-receptor type 12)
- GNB1 (G protein subunit beta 1)
- P4HA2 (prolyl 4-hydroxylase subunit alpha 2)
- CENPF (centromere protein F)
- GNAS (GNAS complex locus)
- IQCJ-SCHIP1 (IQCJ-SCHIP1 readthrough)
- JAK2 (Janus kinase 2)
- DIAPH3 (diaphanous related formin 3)
- CALM2 (calmodulin 2)
- GPATCH8 (G-patch domain containing 8)
- PITPNC1 (phosphatidylinositol transfer protein cytoplasmic 1)
- SMYD3 (SET and MYND domain containing 3)
- ATRX (ATRX chromatin remodeler)
- TAF1D (TATA-box binding protein associated factor, RNA polymerase I subunit D)
- IL1RAPL1 (interleukin 1 receptor accessory protein like 1)
- ESF1 (ESF1 nucleolar pre-rRNA processing protein)
- NRP1 (neuropilin 1)
- TRIM55 (tripartite motif containing 55)
- LOX (lysyl oxidase)
- UGCG (UDP-glucose ceramide glucosyltransferase)
- IRF2BP2 (interferon regulatory factor 2 binding protein 2)
- SEMA3A (semaphorin 3A)
- ETS1 (ETS proto-oncogene 1, transcription factor)
- UACA (uveal autoantigen with coiled-coil domains and ankyrin repeats)
